RBIS
Homo sapiens, CM4AI KOLF21J CRISPRi Gene Perturbation Atlas, Harmonizome

Up-regulated genes (255):
IRX3 CSRP3 OLIG1 CEP295NL TBC1D3L POFUT1 RASA4 ACKR2 TSPAN19 SLC38A3 TMEM179 PRSS51 COL20A1 CRYBB3 DCLK3 ZNF441 CALY BCL6B SMIM10 SPMIP8 H1-1 TUBGCP6 SPACA3 REN WDR73
SLC22A10 WNT4 DTNBP1 MYH6 CASK MPV17L LHX6 TRPM1 KIAA0040 SENP1 NOD2 SPATA31H1 CXCR4 H4C12 TTBK1 MYBPHL TTC24 EPHX4 UTS2R KCNH4 TMEM238L DLEU7 AHSG MRO CXCR2
SMIM17 CASP4 FLT3 SMG1 HPS6 CRIP1 TM4SF1 AP5B1 C5AR2 CLEC4A MAGEA12 CHST4 ANGPTL3 KCTD4 DOCK11 FGF7 HEATR9 OLFML1 FPR1 NCBP3 SYNPO AMPD1 MID2 LST1 KDM5B
SLC30A2 PRODH2 PDZD8 ZNF329 ALOXE3 CLIC2 MLXIP UBAP1L ADH1C IL31RA DNAH17 LRRC72 FGR TTC9B HAL MEAK7 MMD2 CARD8 EBF3 KIAA0319L ATOH7 VXN OR2AG2 BMP2 DRC5
HES7 KBTBD11 TTPAL ABL2 COX20 GH1 ERVV-2 ADORA3 RAE1 MYH13 FAM107A TSPAN32 ZC3H15 COL8A1 VSIG10 MRPL37 RNF227 MTX3 DNAJC22 NEMF PCDHA5 FAM9B TMEM210 CDH6 BTG4
PTP4A1 FRMPD1 PSMD13 B4GALT5 THEM5 ISLR2 RNF17 MUC16 RPAP2 APOA1 NMT1 DNAJB7 SLC3A1 RTBDN C20orf202 C7orf25 PSPN PRG4 LCOR TEX19 RASGRP4 RHBG CHADL GJA4 DDX53
GAL3ST3 LY6G6C CLRN2 H2BK1 NOTCH4 SAMD15 SLC25A46 BAHCC1 CSTL1 CHRNB4 ECM1 TCAF1 DSG3 PTAFR TMPPE ULBP3 BTN1A1 NWD2 HTRA3 CSDC2 SP110 ADPRHL1 TMEM229A SUSD2 ABHD1
GABRB2 CNBD1 OVOL1 MTMR2 MBLAC1 SLC67A2 LRRC71 SLC24A5 MYF6 LMNTD2 SETD9 GSTT2 ENTHD1 JARID2 PSTPIP1 SVOP RIMS2 SRF DRD2 ZC3H12A INPP5E AK2 GIPR GOLGA6B NAT8
PCF11 CHLSN MST1 KIAA1217 ASPHD1 AZIN2 GPX5 NCMAP BBS10 C11orf86 PSORS1C1 ATL2 SLC23A3 GLRB SCML4 SOD3 GADL1 IGHMBP2 APOL1 ODF4 C2CD4B TAL2 CES3 FNDC8 ACOT12
CLPTM1L GM2A EGR2 SOWAHD WDR49 NLRP8 HDAC2 PRELP EREG LOC107986768 NOL4L GTSF1 CCDC184 FGF6 TGM1 NCR3LG1 PDZD9 PSMC3IP POTEF CCDC134 GBA3 MCL1 GPR12 GSTO1 ZFP42
MUC6 NMUR2 TMEM40 PCYT2 CGGBP1
